GPR158 knockdown 96h PC3
Homo sapiens, Enrichr library L1000 Kinase and GPCR Perturbations

Set type: genes differentially expressed after knockdown, knockout, mutation or overexpression of the named gene
Resource: https://clue.io/

Up-regulated or higher (300):
IQCB1, ADCYAP1R1, HES1, DGCR6L, CEP250, YWHAQ, KATNA1, TMPRSS11D, HS6ST1, SOCS1, CLDN9, RAP2A, XRCC4, APOF, CNTFR, CACNA1F, HLA-DOA, COL16A1, TSSK1B, YOD1, MPIG6B, ICE2, SSTR3, WIZ, PRPF19,
CTRB2, ISOC1, PKD1L1-AS1, GTPBP1, ACTL6B, TULP3, AVPR1A, COPS7B, EIF4EBP2, ZSWIM1, GRK5, RAP1GAP, TRPC2, COQ8B, SPIN2A, POGLUT1, SAMD4B, TP53AIP1, SECISBP2, H1-5, GP9, CHRNA4, ZNF254, CCND1, KLK12,
DNAH9, FOS, PDCD11, SOCS7, CCDC40, TMEM74B, EPHA1, FETUB, UCP1, BMP10, KRT19P2, FAM120C, GRIK4, PLOD3, RPL3, SCRT1, LARP7, KCNG2, LLGL2, DKFZP434A062, CNOT4, RUNX1T1, ABCC8, KREMEN2, SLC1A7,
TEX15, CDIP1, NAB2, ZC3H7B, ZNF771, PRSS23, INTS11, LOXL3, GPR173, GAS1, ADAMTS13, LOC389906, CCDC82, AIM2, ZER1, FST, SCYL3, PTGIR, MEAK7, ATF7IP, GPR21, GEMIN7, RBM22, H4C7, KCNJ9,
IL12RB1, HSD17B7, BRSK2, TESK1, PHF20L1, MLN, LGALS9, OPRK1, GJD2, RAP1A, INS, GRIN1, IFT27, MRPL2, ELP6, H3C3, SBF1, S100A4, CNOT1, ITGA2B, MYO7B, DUSP7, CUL1, SMARCA2, ILKAP,
THRA, TPRA1, NOL3, MYBL2, RBMXL2, KLHL9, FARP2, UPF2, GLI2, BLCAP, H2AC18, CLTB, TRPM1, DELEC1, WNT6, SMYD3, INTS1, GRM8, PTGER3, CTAGE9, PRAMEF12, SVEP1, KIF26B, WDR5B, FDFT1,
FZD1, STK38, TUBB4A, SIRT6, GABRG3, GPER1, RAPGEF2, CRYBG2, SLC52A1, POLL, PRO2964, CCDC92, EPS15, RGS12, DCAF15, KHDC1L, ZNF335, NR5A1, PRM1, MYO1E, IL15, MVK, POU3F3, MAPK8IP1, ACADS,
CEBPZ, KATNB1, TCP10L, HNF4A, INSIG1, RAB35, GADD45A, UBE3B, TIPRL, UBXN7, LRRC36, ARTN, GRIN2A, NDUFA5, ACVR2B, MMP15, CDK5R1, SPECC1L, CBLB, WBP2, IL3RA, NECTIN3, NTRK3, SBNO1, FSTL4,
BTNL3, SYT12, VWA7, ALOXE3, LDAH, RFX3, GPR143, MMP14, ALPG, LOC220077, ABCF2, KCNH1, NUP62CL, TEX13B, TTLL7, PDE4C, PLA2G2E, CACNG5, CEP170B, PTCRA, ERLIN2, TEX28, CSNK1G3, DNAJC9, GCNT4,
XIAP, ZNF532, FSD1, NDE1, EPB41L1, RIPOR2, LOC400084, DRD2, CDKN2A-AS1, PCDHB8, NTSR1, GCM2, RS1, P2RX7, ZFP2, TRAPPC6A, PIK3R5, BDKRB2, KDM3A, ETV2, OR1F2P, TAF1, PRDM12, MYT1, PITX3,
G0S2, MGAT5, SHH, ADAP1, TAF4, SLC25A42, OR10H1, SEC14L5, KIR2DL4, LAMB4, MXRA8, ETV3, MBTD1, CCL7, FAM204A, CFAP45, FSCN2, TNIP2, TCEAL2, CASZ1, RUFY1, RPN1, WDR25, FMO4, FKBP1B,
TRIM2, FAM90A1, ATN1, IFT122, DPYS, RPL9, SLC5A2, GRTP1, TRHR, LMTK2, TGIF2, DCAF4, PCDHGA3, GPR85, ACTL7A, YJU2B, CCDC87, VIPAS39, TMEM40, SLC12A4, P2RY1, CRYBB2, ATP2B2, RAI14, H1-4

Down-regulated or lower (300):
AAGAB, ABCC3, ABCD2, ABCE1, ACAT1, ACSBG1, ACYP2, ADAM20, ADGRF1, ADO, AGFG2, AGMAT, AKIRIN2-AS1, ALG12, APBA1, APH1A, ARIH1, ARL6IP1, ARMCX4, ARSJ, ATF7IP2, ATP6V1E1, B3GAT3, B3GNT4, B4GALT4,
B4GALT7, BCAR3, BLZF1, BRCA1, BRD7P3, BUB1, C8orf33, CACNB4, CADPS, CCHCR1, CCL27, CCT2, CDCA8, CDH18, CDHR1, CDK2AP1, CDYL, CELSR3, CEMIP2, CENPN, CEP152, CFL1, CHAC1, CHD1L, CHKA,
CHMP7, CHRD, CHST11, CHST8, CLCN5, CNPPD1, COLEC10, COPB2, COQ10B, CPEB3, CPLX2, CPS1-IT1, CREG1, CXCL13, CXXC1, CYC1, CYP2W1, DBP, DECR1, DHFR, DHX16, DHX8, DNM1, DNPEP, DONSON,
EFCAB14, EID1, EIF4E, EIF4G2, ELF1, ELK1, EMC1, ENGASE, ENOSF1, ENTPD2, EPB42, ERC1, ERCC2, ETF1, EXOG, EXOSC9, FAM110D, FANCG, FANCI, FIBP, FKTN, FOSL1, FOXJ3, FURIN, GABPB1,
GATB, GFRA3, GID4, GNPDA1, GPR32, GPR37, GRIK1, GRINA, GSTM1, GTPBP3, GYS1, H2AX, HAB1, HAUS5, HMGN5, HRH1, HRH4, ICMT, IL18RAP, IL9, INTS14, IQCC, KCNK7, KCTD13, KCTD7,
KDM4D, KLF17P1, KPNA4, KRT37, KYNU, LAMC2, LASP1, LBR, LHX1, LINC01711, LMTK1, LOC100506162, LRRC75B, LTB4R, LYPLA2P1, MAD2L1BP, MAK, MARCKSL1, MCM6, MDFI, METAP2, MGAT2, MIA2, MIA3, MLEC,
MLNR, MPPED1, MPZL1, MRPS2, MTOR, MUC5AC, MUC8, MYOG, MZF1, NFX1, NMT1, NOC2L, NOL7, NPAS3, NUBP2, NUDT4, NUDT7, NUP58, NUP85, NUP88, OR7C1, OTUD3, PAN2, PAPOLG, PCNX4,
PCSK7, PDE3B, PDLIM3, PEX13, PGCKA1, PITPNM3, PLA2G5, PLK4, PML, PNP, PNPLA3, POLG2, POLR1G, PPM1A, PPP2CB, PPP4R2, PREB, PRORP, PSMD12, PSMD6, PTCD1, PWP1, RAB11FIP5, RAB1B, RAB4A,
RANGAP1, RAP2C, RBM34, RCOR3, REST, RHO, RNF38, RPL11, RPL12, RPL23AP53, RPL24, RPL6, RPS20, RPS24, RRP15, SACK1E, SACM1L, SCTR, SEC14L1, SETD1A, SF3A3, SF3B3, SH3BP1, SLC22A6, SLC25A32,
SLC33A1, SLC35F2, SLC35F6, SLC37A4, SLC4A1AP, SLC6A15, SLC7A1, SLCO1C1, SMARCD2, SMC1A, SNAP91, SNAPC2, SNRNP27, SOX15, SPATA2, SPRED2, SPTLC1, SRP72, SRSF11, SSR2, ST3GAL4, SUV39H1, SYT2, TAF5, TAS2R16,
TAS2R7, TCF3, TCHH, TEF, TLE1, TM9SF3, TMCO1, TMEM121, TMEM242, TMEM267, TMEM50A, TNFRSF10D, TNFSF11, TNK1, TOR1AIP1, TOR3A, TOR4A, TPM1, TRAK2, TRIM62, TRIM9, TRPV6, TSC22D2, TSPAN14, TTC21B,
TXLNG, UBA3, UBE2D3, UBE3A, ULK4, USH2A, USP19, USP39, USP49, VPS13D, VPS45, WASL, WDR6, WNT10B, WNT8B, YTHDC2, ZBTB39, ZBTB7B, ZCCHC4, ZMPSTE24, ZNF16, ZNF212, ZNF223, ZNF614, ZW10
